Gene list: Neomycin-877 mg/kg in Corn Oil-Rat-Liver-3d
Species: Rattus norvegicus
Database: Enrichr library DrugMatrix
Set type: genes differentially expressed in rat or human cells and tissues after a compound
Resource: https://ntp.niehs.nih.gov/drugmatrix/

Up-regulated or higher (310):
Wbp2, Cltrn, Ipo7, As3mt, Stac3, Abhd14b, Stard10, Cfi, Atp6v1f, Anpep, Serpina10, Dpys, C1s, Fth1, Rpl10, Cpt1a, Hnrnpm, Acadm, Serpina11, Atp1b1, Nrep, Ndufa5, Tpt1, Atp5mf, Mrpl16,
LOC100910973, C13h1orf115, Psmb10, Tceal8, Mrps14, Alb, Rraga, Apoa1, Nme2, Ccl6, Stat3, Hdip1, Sert1, Dram2, Popdc2, Stard7, Rnd2, Rnls, Pigr, Nupr1, Umod, Cdo1, Selenof, Jade1, Amfr,
Lage3, Cdk11bl1, Gemin6, Mrps18b, Egfr, Pbld1, SULT1C1, Atp5mc3, Acsl4, Lrpap1, Ndufs2, Grpel1, Vps25, Rpl35a, Gckr, Cert1, Fxyd2, S100b, Golga7, Lrp2, Rpl29, Rnase4, Psma6, Pfkfb1, Ndufa3,
Clpx, Tff3, Trir, Eif4a1, Icam1, Farsb, Mccc1, Pyroxd2, Cp, Msrb1, Apoc1, Acat1, Gsta2, Atp6ap2, Pah, Rbis, Vdac2, Mrpl41, Orm1, Commd5, Srsf11, Glyatl2, Ndufb7, Tars1, Gabarap,
Lrpprc, Cmpk1, Slc10a1, Id2, Smim14, Lamtor2, Pxmp4, Snw1, Rarres2, Psmd4, Nme3, Tmed9, Imp3, Nme1, Sc5d, Trappc5, Timm17b, Cisd1, Asgr2, Fcna, Hnrnpk, Mtarc1, Atp5mc1, Ndufv2, Tbca,
LOC679725, Pkp2, Gchfr, Atp5f1a, Hadh, Tmem205, Mrps25, RGD1561181, Lcat, Taldo1, Churc1, Ebp, Rbbp7, Nr1h4, Tyrobp, Cd74, Psme2, Mrpl43, Fmo1, Sec11c, Tgoln2, Pon1, Ufsp2, Gys2, Eif2s2,
Bcas2, Skap2, Zc3h15-ps3, Timm10, Plau, Rmnd5a, Proc, Hexa, Cxxc5, Pacsin3, Cops9, Mbl1, Fgb, Arl1, Ybx1, Idi1, Rpl23, Ctsl, Psmb7, Cxcl9, Hacl1, Enpp2, Tmem256, Sub1, Decr1,
Npm1, Sorbs1, Hibadh, Dcxr, Uty, Gjb1, Ugdh, Iah1, Apcs, Wdr12, Selenbp1, C1qbp, Slc3a1, Rab5if, Rheb, C1qc, Ahcy, Fbxo9, Cela1, Higd2a, Acsm2, Rps17, Pon2, Mrfap1, Bri3,
Fabp7, LOC690768, Mat1a, Rida, Acyp1, Tardbp, Ndufb5, Gstp1, Btf3, Hsd17b6, Tmem14c, Dync1i2, Cstb, Psmd6, Prkaa2, Ethe1, Uqcrh, Vps29, Retreg1, Npc2, Mrpl18, Fabp1, Chmp5, Txn1, Lyplal1,
Tubb4b, Emc3, Mrpl27, Mpc1, Hmgn1, Defb1, Tns1, Rpl39, Vdac3, Luc7l2, Rps3a, Rpl18, Gstm1, Rnasek, Cyb5a, Yipf1, Hao2, Sdhb, Cd3d, RGD1564906, Rps19, Apoa5, Ccs, Adhfe1, Serpind1,
Ndufb8, Ndufb11, Adss2, Gamt, Fmo5, Micos10, Atp5pb, Lsm5, Spp2, Asgr1, Psmb9, Cyp3a23-3a1, Dennd5a, Hsd17b2, Park7, Pts, Apoa2, C9, Fmo3, Trappc13, C4bpb, Rpl32, Dmac1, Hcfc1r1, Pfdn1,
Spcs3, Atp5f1d, Zfand6, Ebpl, Rps20, Wdr83os, Ppp2r1b, Aifm1, Rps8, Snx2, Ca3, Sod1, Arf4, Gpx3, Ftcd, Ndfip1, Plbd1, Snrpel1, Mgst1, Cpq, Son, Cd302, Rps10, Upb1, Mtss1,
Cdv3l1, Tmem183a, Larp4b, Fh, Kdelr1, HSD3B, Igfbp5, Plpp5, Trappc6a, Shfl

Down-regulated or lower (290):
Psmc2 Sult1a1 Cyp2a2 Akr7a3 Adra2b Mogs Smpd1 Psmg1 Slpi Mdh2 Katnbl1 Map2k5 Slc22a1 Acp2 Gc Il1rap Gsta3 Mrps23 Bsg Fermt2 Spon2 Creg1 Adamtsl4 Tfrc Rnf10
Bckdhb Immt Aldh3a2 Dapk1 Gclm Cebpa Ctdsp1 Tsku Cyp2c6 Acta2 Tsc22d1 Acsl1 Abat Agpat2 Cyp2e1 Scarb1 Hspa8 Cyp3a18 Lrp1 Dnase1l3 Esd Ppm1b Cth Btbd2 Tacr1
Pgls Cyp7a1 Ppp1cc Tst Prodh1 Khk Copa Prodh2 Fdft1 Fbxw5 Cops4 Cpb2 Swi5 Capn15 Plbd2 Rrp7a Mvk Psmc4 Anapc5 Vps51 Serpini2 Serpina3n Pnrc1 Fbp1 CES5
Pdia4 Zfp36 Acaa2 Nr1h3 Serp1 Lman1 Psmb3 Sigmar1 Ltbp4 Arap1 Abcb6 Slc38a3 Trap1 Serpina3m Ttc13 Parp16 Dgat2 Cyp2f4 Ttn Dpyd Azgp1 Gnmt Cdc50a Cox7b Csad
Tmem176a Pgrmc1 Clpp Minpp1 Ugp2 Prph Dusp3 Furin Ier2 Dio1 Dusp2 Afg3l2 Sparc Acads Ephx2 Adtrp Mgat1 Nt5e Scp2 Samm50 Tpst2 Cpn1 Pkig Fasn Ninj1
Tmem97 Septin9 S100a16 Gdi2 Dus1l Inhbe Cxcl12 Gucy1b2 Ldha Rbp1 G6pc1 Aldh6a1 Cavin3 Gldc Cops6 RGD1565157 Rps6 Atf3 Acadl Jun Eif5 Gck Acox1 Slc66a2 RGD1565889
Ephx1 Macrod1 Ehhadh Pacc1 Akr1c14 Copb2 Adipor2 Rbm8a Pttg1ip Cyp4f6 Lmf1 Stmn1 Plin3 Kcna2 Fads1 Adh1c Comt Secisbp2l Hmga2 Puf60 Sult1e1 Ugt2b15 Atp5mc2 Srsf5 Rab38
Anapc11 Emc10 Apoe Psme1 Acsl3 Maob Slc27a2 Fahd2a Canx Anp32a Zfp36l1 Pemt Pitpnb Osgin1 Alad Mocs1 Slc38a2 Dmgdh Dnpep Ola1 Alas2 Sult2a1 Hmgcs1 Pgam1 Hsd17b10
Srd5a1 Crat C3 Slc25a25 Pecr Pccb Atp5po Tat Rai14 Rpl10a Plpp3 Arhgef19 Ccdc47 Clu Glod5 C18h18orf32 Hpn Aadac Mrpl15 Serf2 Mxd4 Cyp2c22 Pdia3 LOC100125365 Avpr1a
Hspe1 Echs1 Insig2 Gstt3 Rabep1 Aox1 Ppa1 Ppp1r3c Pgk1 Ssna1 Agxt2 Grhpr Wfdc2 Asic3 Usp3 Mvd Laptm4b Shmt2 Itih3 Abcb11 Tln2 Myd88 Hal Abcc6 Mtch2
Papss2 P4hb Eef1b2 Selenop Pck1 Ldhal1 Rack1 Peli1 Eci3 Perp Slc16a1 Hspb3 Cd14 Pdlim1 Dnajc15 Echdc2 Vkorc1 Vtn Phlda3 Reep6 Abtb2 Tmem53 Pgap6 Itih4 Ghdc
Rbpms2 Tgm2 Slc22a7 Tbce Znrf1 Btg2 Hbs1l Carhsp1 Mrps5 Nlgn2 Gda Naxd Retsat Ctsc Cyp51
